Gene list: Modeling Gata6 Haploinsufficiency Development GSE76025 1
Species: Homo sapiens
Database: Enrichr library RNAseq Automatic GEO Signatures Human
Study: GSE76025
Set type: genes differentially expressed between conditions of a GEO RNA-seq study

Up-regulated or higher (250):
A2M, AASS, AC004057.1, AC254952.1, ADAMTS12, ADSL, AHR, AK4, AMD1, APRT, ARAP3, ARHGEF10L, ARL15, ASGR2, ATF7IP2, ATP5F1A, B3GALT1, BMP10, BPNT2, BZW2, C1QBP, C7, CAV1, CCDC169-SOHLH2, CCNB1IP1,
CD248, CD34, CD93, CDCA7, CDK2, CDK6, CDKN1C, CENPH, CLVS2, CNKSR2, COL11A1, COL21A1, COL27A1, COL3A1, CPED1, CPN1, CTD-2369P2.12, CTSC, CUBN, CYP1A1, DCN, DIPK2B, DMD, DOCK4, DPYS,
DYSF, EEF1B2, EPB41L2, EPHA4, ERRFI1, ESM1, ETS1, F2RL2, FBN2, FGA, FGB, FGG, FLI1, FLRT3, FLT1, FMO4, FTCD, FZD4, GABRA2, GBP4, GCSH, GCSHP5, GHR, GNG11, GNL3,
GOLM1, HAPLN1, HAPLN3, HESX1, HILPDA, HPDL, HSPD1, HSPE1, HYCC1, ID2, IGFBP4, IGSF1, IHH, IL36G, IL6, IMPDH1, ITGA8, ITLN2, IVNS1ABP, KDR, KIAA1958, KIT, KNOP1, L1TD1, LDHB,
LGALS2, LMO2, LRATD1, LRRC75A, LRRK2, LRRN1, LUM, MBNL3, MERTK, MEST, MMD, MMRN2, MRPS25, MRPS27, MT-ND2, MUSTN1, MYCN, MYO9A, NAP1L1, NEDD9, NHP2, NKAIN1, NME2, NOP56, NOP58,
NPM1, NPNT, NPSR1, NT5DC1, OAF, PABPC4L, PAH, PAICS, PARM1, PCOLCE, PDE4DIP, PDZK1, PECAM1, PGCKA1, PLCXD3, PLVAP, PMEL, PNPT1, POLR3G, PPP2R2B, PRDX4, PRDX6, PRND, PRODH2, PRPS1,
PTK2, PTMA, PYURF, RAB17, RACK1, RANBP1, RASSF10, RBP4, RCHY1, ROBO4, RP5-862P8.2, RPL10A, RPL11, RPL12, RPL13A, RPL19, RPL21, RPL23, RPL23A, RPL23AP42, RPL27, RPL27A, RPL30, RPL32, RPL34,
RPL35A, RPL36A, RPL41, RPL7P50, RPS10, RPS12, RPS17, RPS18, RPS2, RPS21, RPS24, RPS25, RPS28P7, RPS29, RPS2P46, RPS3, RPS5, RPS6, RPSA, RPSAP25, S100A13, S100A14, SCN7A, SEMA3A, SIX6,
SLC16A1, SLC25A5, SLC2A3, SLC39A10, SLC40A1, SLC7A3, SLIT3, SLITRK3, SMAD9, SMLR1, SNCA, SNRPD1, SNRPD2, SNRPF, SNURF, SOCS3, SOWAHC, SOX18, SPART, SPRY2, ST6GALNAC3, STC2, STOM, SYTL5, TBX3,
TESK2, TF, THSD1, TIE1, TM4SF18, TMEM178B, TMEM185A, TNC, TOMM7, TRPC4, TTR, TXLNGY, UGT2B11, UQCRH, VAT1L, WDR43, WNT11, WWC3, XXBAC-BPG246D15.9, ZCRB1, ZFP36L2, ZFP42, ZNF254, ZNF385D, ZNF761

Down-regulated or lower (250):
RAB11FIP1, MUC4, EDIL3, ITGA5, COL12A1, NOTCH2, CPB1, ANKS1A, PPP1R1A, ANXA4, CHAC1, TRIO, ANGPT2, LYPD6B, NPY5R, GRAMD1C, WLS, CLDN1, CBLL1, VCL, PAK6, DSCAM, HHEX, INSR, MYL9,
EPHA2, ADGRD1, AFDN, CDH10, EPPK1, UCP2, EEPD1, ITSN1, LRCH1, MYH9, BTG1, SHC2, TSPAN15, GFRA1, TRIM50, ELMO1, PAX6, KCNQ5, LYPD1, KATNIP, LTB, TRIM3, SHISA3, RBMS3, CDH1,
SYTL2, ZFP36L1, GRIP2, PDE3A, CTNND2, MAP3K1, RAC1P2, RRBP1, JAK1, ABR, TNFRSF12A, SGCD, LRRN4, PDHA1, TENM3, SPOCK1, LRIG3, ZNF69, PLD3, RAP1GAP2, MICAL2, CDC42EP1, SLC20A2, GABRB3, SPOCK2,
SULF1, CTSB, LPP, DEPP1, ACSL1, PLEKHH2, YBX3, C3orf52, ST6GAL2, NPPB, ZBTB45P2, NBPF14, SYNE1, ITGAV, CDKN1A, MRTFB, MICAL3, GATA6, BEX1, STAT1, MAP3K8, CHST11, MNX1, TAGLN2, ETS2,
SFXN5, TUBA1A, CLU, MLXIPL, MEIS1, MAP1A, NIBAN1, RP5-850E9.3, PPIEL, PLS3, DBX1, NIPA1, SMTN, ATF3, DNAJC15, NFE2L3, GCNT4, MYBPC1, FRZB, CLDN18, MAF, SPTAN1, ANGEL1, GUCY1A2, DAPK3,
SMIM10L1, PGA4, FN1, LYPD6, FGF14, TRBC2, DNAJB2, ENC1, F2RL1, MYOCD, ANXA3, JUN, SOX9, TCN1, TRABD2B, DPP6, CADPS, UBASH3B, LRRTM1, RFX4, DLL1, CARMIL1, TNFRSF21, PLCL1, PBXIP1,
NHS, CALB2, MGAM2, PALMD, GALNT16, SPAG17, TMBIM1, GDF15, FLNB, SETD7, CNTNAP4, GCNT1, ADAM28, TP53INP1, RABGAP1L, SLC22A23, WASF3, FBXO34, TNIK, CDH6, PDX1, CASZ1, NUAK1, TMEM178A, CRACD,
RGS2, LBH, DACH1, RGS6, PRDM16, ABCA6, THBS1, PROX1, ZNF440, GAB2, WNK2, SH3BGRL2, SH3BGRL, CCDC68, NPY1R, NABP1, NAV1, AL513122.1, NTRK2, LASP1, INSM1, REV3L, CAVIN3, POU3F2, ACAN,
ELAPOR1, EPHB6, GPD2, KIAA0408, LAMP5, MYPN, MAML3, HPSE, TANC1, MMP23B, PDK4, ZSWIM8, ASNS, RIPOR2, FZD5, GADD45A, TMEM132D, FOXO1, JAG1, PTPRT, SHMT2, PAM, MTUS2, ADAMTS9, CDKN2B,
NUAK2, APOBEC2, TM4SF4, PCSK7, RHOBTB1, CBLIF, PPP1R12B, DUSP6, DUSP5, KCTD8, DUSP1, HLA-B, RGS4, STAT4, SOX6, NETO1, SEPTIN6, WWC1, SLC4A4, ANKRD1, HSPB8, CRLS1, FYN, TSHZ2, PRSS23
